# MGS259 Human prim myotube FSHD v healthy GSE26145

Organism: Homo sapiens
Source: Enrichr library SysMyo Muscle Gene Sets
Set type: genes differentially expressed in disease samples or models against controls
Resource: http://sys-myo.rhcloud.com/

Up-regulated or higher (300):
SERPING1, GUK1, YIPF3, MED31, HSD17B10, VPS28, EIF3F, FBXO4, MIEN1, CIAO2B, MRPL2, MT1JP, POLR2H, NID2, SMPD2, RNASEK, ATP5F1D, CPSF4, RRAS, DCTN3, CXCL5, PDGFRB, ATP5MF, SNORA16B, CERCAM,
BLOC1S1, MT1X, MEA1, COL4A1, PFKP, TMED3, HEBP1, NDUFB8, SH3BGRL3, CCL20, KRTCAP2, POLR1H, XAF1, LOC388796, TMEM9, SNU13, AP2S1, ITGB3BP, PCOLCE2, UBL5, C1D, RNF181, TMEM14B, CLU, LOC541471,
TMEM45A, COX6B1, PHGDH, NME4, PTGDS, PSMB8, TNFAIP8L2-SCNM1, TAGLN2, RAB24, BACC1, CREB3L1, NDUFC1, UCHL1, COL3A1, UXT, CD81, PQBP1, RPS19BP1, CD200, LOC100506248, SEC61B, LOC100996805, MFAP2, H2AZ1, RBX1,
RUVBL2, ECH1, SLC1A5, FEZ1, NDUFA3, NDUFA2, RCN3, SNRPB, LOXL2, FBLN5, DNPH1, BAIAP2L1, RPS15, KHDC1L, CUTA, NT5DC2, ATRAID, SHMT2, RTL8A, TMSB10, MIF, CCN2, CIB1, ALDOC, TMEM14A,
MT1DP, WDR54, OR10Z1, SLC3A2, DSP, CCL2, VKORC1, YIF1A, SRM, RPL18A, SCRG1, SERPINE1, ARPC1B, DNAJC1, RFPL4AL1, RNASEK-C17orf49, MRPL53, PSENEN, MRPL24, PEMT, EXOSC8, EDF1, PCNA, MRPS21, RPS5,
OR1N1, SERPINH1, PRAMEF11, EIF4EBP1, OST4, SNRPD3, C1R, RPS26P11, SPCS1, SDF2, RPL18, LAYN, GAS6, ALDH2, ANAPC16, LTBP1, MPV17, JTB, POSTN, ARL2, PCOLCE, ASS1, PCK2, MAD2L2, HOXC4,
MTHFD2, BDKRB1, CHCHD2, DHRS4-AS1, ATP6V0B, VEGFA, RPS25, TRAPPC1, PLOD1, SERPINA3, ZFAS1, LOX, OSTC, RARRES2, SIAH1, SNORA77, ATP5ME, TIMP1, RABAC1, RPL36, MIR183, MT1A, MYL6, ERP29, HOTAIRM1,
LGMN, ELOF1, MT1M, SRSF7, TRAPPC4, POP5, DPY30, WDR83OS, TES, C1orf54, DCTPP1, IFITM2, EIF1B, RFPL4B, COL6A2, NUBP1, NME1, GADD45B, RPP21, PLTP, TMEM18, HSPB1, CNPY4, PSIP1, SSR2,
RPLP1, P3H1, CAPG, RPL31, SCNM1, CD248, VPS51, PLAUR, DPM3, LOC100996395, COMMD1, NHSL1-AS1, EFEMP2, FBLN1, PTS, ISLR, DEGS1, S100A11, ATP5MG, INHBA, LOXL3, GGT5, NUPR1, COMT, HINT2,
CSTA, RAB34, NRM, DAP, CSNK2B, CHMP2A, ASNS, CHLSN, AS3MT, SLC50A1, TRAPPC5, PSME1, COL6A1, ATOX1, CCNA1, RSL24D1, IGFBP2, PRDX2, CFB, SSB, CBS, TAGLN, EIF6, EMC4, TGFB1I1,
GUSB, PPDPF, FXYD5, ERAP2, SLIRP, COX7A2L, HMGCL, STX10, TIMM17B, GFUS, LOC100996419, CYB5R2, LOC550643, IL6, DGUOK, LOC100505633, HAUS4, CZIB, COL6A3, NDUFB4, RPS11, DYNLT1, PRAF2, LYRM4, UQCC2,
RRBP1, CHAC1, POLR2K, S100A10, LY6G6E, PLD3, IFITM3, ATP5MK, C12orf57, CTHRC1, TMEM35B, NOP10, TSPO, BGN, NENF, RPLP2, MRPL51, LGALS3BP, IGFBP7, COXFA4L2, HLA-A, IFT20, MT1E, DYNLRB1, SMIM26

Study: GSE26145
